Organism: Homo sapiens
Source: Enrichr library Gene Perturbations from GEO
Set type: genes differentially expressed after knockdown, knockout, mutation or overexpression of the named gene
Resource: http://www.ncbi.nlm.nih.gov/geo/

Up-regulated or higher (285):
ACYP1, ADAM8, ADAMTS1, ADGRL4, ADRB2, AFAP1L2, AKAP12, AKR1C2, ALDH1A3, ALLC, ANO8, ANXA6, APOBEC4, APTR, ARID3B, ARTN, ASB12, ATF4, B3GNT3, C17orf67, C19orf84, C1orf105, CA9, CC2D2B, CCDC112,
CCDC68, CCDC9B, CCDST, CCL14, CCL20, CCN1, CCN2, CCR4, CD274, CD33, CDK2AP2, CEBPG, CENATAC, CENPE, CFAP276, CHAC1, CLEC1A, CLK1, COL7A1, COL8A2, COPG2IT1, COXFA4L3, CRELD2, CSF3, CTAGE8,
CXCL1, CXCL3, CXCL8, DAW1, DCD, DDIT3, DHRS3, DKK1, DNAJA4, DNAJB11, DNAJB9, DNAJC3, DUSP4, DUSP5P1, DVL1, EDN1, ENTREP1, EPHA2, EPHX4, ERO1B, F3, FGF2, FLNC, FOSL1, FOXD1,
FRS3, FSTL3, G0S2, GCH1, GFPT1, GLIPR1, GMPPB, GOLGA6L5P, GOLGA8H, GPRC5A, HERPUD1, HGS, HMGB3P1, HMOX1, HNRNPU, HS3ST2, HSD17B3, HSPA1A, HSPA5, HSPB6, HYOU1, IER3, IER5, IFFO2, IFNE,
IFNK, IGFL1, IL13RA2, IL1R2, IL24, IL6, INHBA, INPP5E, INSIG2, ISL2, ITGA5, KCNK6, KDM7A, KHDC3L, KIF7, KLLN, KRT34, KRT75, KRT81, KRTAP2-3, LAMA5, LAMB3, LARP1B, LCP1, LDC1P,
LENG8, LGALS13, LINC00520, LINC00621, LINC00622, LINC00668, LINC00685, LINC01002, LNCAROD, LOC100131564, LOC100132005, LOC100286909, LOC100288693, LOC100289230, LOC100505562, LOC100505584, LOC100506076, LOC100506718, LOC100507328, LOC100509961, LOC113230, LOC202025, LOC284561, LOC338620, LOC441124,
LOC646482, LOC729218, LRRC25, MAFF, MAFK, MANF, MAST1, MFSD12, MIR100HG, MIR21, MIR22HG, MIR23AHG, MIR646HG, MLKL, MST1R, MT1E, MT1F, MT1H, MT1HL1, MT1M, MT1X, MT2A, MXD1, MYADM, MYL7,
MYO10, MYO5C, NAGS, NAV2-AS4, NDRG1, NEK7, NEURL3, NIBAN1, NMRAL2P, NNAT, NOP58, NPIPB5, NRBP2, NUCB2, OVOS2P, P2RX5, PDIA4, PDIA6, PDLIM2, PEAR1, PIGA, PILRB, PKD1P1, PLAT, PLAUR,
PLEKHA7, PODXL, PPM1M, PPP1R26, PPT2, PRB1, PRB4, PRKXP1, PRRX2, PRSS53, PTGS2, PTHLH, PTK6, RAB33B, RAB3IL1, RAI14, RASD1, RASL12, REG1CP, RGMB, RGPD8, RND3, RPGR, RSKR, SASS6,
SCG5, SCGB2B2, SDCBP2, SDF2L1, SDHAP2, SDR16C5, SEC11C, SERPINB2, SH2D2A, SH2D5, SHANK3, SLAMF6, SLC16A2, SLC22A12, SLC30A1, SLC41A2, SLC7A5P2, SMURF2, SNHG3, SNORA71B, SNORD89, SNX10, SOX21, SPMAP2, SPMIP3,
SPOCD1, SS18L1, ST3GAL5, STARD4, STC2, STMP1, STYK1, TAGLN, TBC1D24, TBC1D3H, TCEAL3, TCIRG1, TLNRD1, TM6SF1, TMCC3, TMEM158, TMEM200A, TNFAIP3, TSNAXIP1, UAP1, UCA1, UPP1, VGLL3, VLDLR, ZEB1-AS1,
ZFP36, ZNF165, ZNF204P, ZNF22-AS1, ZNF439, ZNF516, ZNF600, ZNF682, ZNF700, ZNF784

Down-regulated or lower (315):
LOC101927204, CRBN, RAB7B, HADH, MX1, TMEM205, ARRDC3, STAT1, LOC100132884, MDK, AKR7A2, LFNG, TBCK, TNFRSF21, MAD2L1, ANKRD46, CDK8, PPCS, ATP10D, POGLUT2, GIMAP2, LOC100506922, SNURF, GPR137B, CAPN7,
IFITM1, HMGCR, SGMS1, H19, SETP4, SGPP1, PRMT6, AGA, TOMM22, IFIT1, C6orf62, VANGL2, UGT1A10, PJVK, SFRP1, ATRAID, SLC49A4, ATP1B1, IGFBP3, SAMTOR, NIPSNAP3A, LSM2, INTS13, POMZP3, IGFBP4,
LRIG3, TOGARAM1, EMP3, FBLN5, NPTX2, RFPL1S, GMCL2, TLR3, HYLS1, H2BC12, KANK4, CRISPLD1, GALNT7, RRM1, ZBTB8A, DNAAF2, RHOBTB1, SERPINB3, THG1L, SAA2, VDAC1, CEP76, ISOC1, SDHC, GALNT1,
NDUFA8, NR1D2, TP53TG1, CMPK2, SCOC, KBTBD6, IFI30, ADH5, NTAN1, DIMT1, TSTD1, SMIM19, SDHAF3, LINC00623, PEG10, NME5, PSMD10, IMMP1L, POGLUT1, DDX60, CCNE2, TSPAN6, METTL1, MTLN, RFC5,
SLC1A3, KLHL13, SETD9, LOC100505946, KRT16, DIS3L, ADI1, CDC25B, CDKN2C, DUSP28, CFAP263, RPS4X, MAGEE1, MTRES1, PTX3, PIK3R1, SMG8, CXCL10, TRIM6, F2R, DDT, SPTLC1, UGT1A8, CCT2, TMEM60,
RPL7AP9, ELAC1, GNPDA1, AMZ2P1, VAMP3, VPS25, CENPH, IFI27, EID1, ZFYVE21, GABARAP, ATOSA, SULF2, HERC5, PHYH, ENO1, FBXO16, TUBA1A, SLC22A4, KBTBD7, ASS1, MTFR1L, GON7, C14orf93, MAGOH,
PSMB8, RWDD2B, C4orf46, ILF2, TMX1, GLOD4, OSBPL1A, IAH1, WDR83OS, C1R, DAB1, TTC8, GPX3, PTMAP5, ADAM10, BEX4, UTP15, FAT2, PCOLCE2, DENND2B, CYP1A1, TBL1XR1, MRPL51, DEPDC1B, AMZ2,
SPHAR, NDUFA3, CUX2, RNF135, TMEM14B, H2AC11, ACSF2, GALNT11, NCAPD2, ARMC1, LOC100507642, SH3BGRL, TMEM231, SLC35E3, TM7SF3, SYPL1, AK3, BST2, HPS5, MRFAP1L1, TMEM254, LMNB1, PSMB9, TMEM107, UNG,
SIGMAR1, TMEM230, PRDX5, APPL2, CFAP300, ALG6, DPY19L2P2, ANP32A, CD302, TMED2, FAM174A, SPIN4, NEK2, CPE, ARRDC4, LOC339803, MXRA5, DAD1, PCYOX1L, PLTP, CPA4, DNAJB4, SLC24A3, IFI35, CCDC80,
CA2, CKLF, NNMT, ISG15, TRIM22, MATN2, CARD16, TXNDC16, TMEM14A, ERG28, ADA, CD1D, ITGB6, PRMT3, ARL6IP5, HSPB1, PIGC, SLC26A2, IFT70B, H2AC6, IFI44L, NDUFB5, NIP7, LAPTM4B, PEX11B,
GPX7, LOC100505937, HNRNPF, CYP1B1, PIMREG, PDCD4, POLE3, TATDN3, MMP3, RFWD3, FYTTD1, DERA, ZNF322P1, F8, CLCA2, FKBP5, DUT, WLS, SPA17, CCDC74B, SLC38A6, RPS27L, SCAMP1, SLC25A1, COX14,
RAB4A, SERPINE2, CNOT8, LOC100507516, LOC100507448, IMPA2, NUDT6, FBLN2, NMRAL1, COG4, H4C11, SRR, GRAMD2A, PRSS23, SERPINB13, CXCL11, MCM2, TMEM97, LRP12, VMA22, CDKN3, LOC100506941, SERPINH1, ST6GALNAC2, PIGF,
KCTD18, TRIB2, LACTB2, BTN3A2, MDP1, RTL8A, SLITRK6, KLRC1, GLB1, HSP90AB1, KBTBD4, COQ5, GPRASP2, ID3, SESN1

Set: AKAP12 OE human GSE9951 sample 1572
Study: GSE9951
